Organism: Homo sapiens
Source: CM4AI KOLF21J CRISPRi Gene Perturbation Atlas, Harmonizome

Up-regulated genes (206):
TXNDC8 PHF24 APOC4 ARSB SPINK14 HYAL4 GSTT4 MC5R UGT2B4 SYCP2 ANKRD30A PLGLB2 MAP2K5 RNF17 PDK4 TRPV6 FCRLB OR52E4 RNF133 GRAP2 KLK12 PAGE2B AGAP4 USP17L2 UMOD
RSPH4A ALDH3B2 CH25H ZEB2 FUT6 SAMD9 CCDC74B GMEB2 HSPA1L TBX18 RNF7 RNF168 LAMC1 MMP13 PATE4 SV2B OR9H1 TAS2R1 GRK1 SCGB3A1 CBLB C1GALT1C1L TNFRSF10C SMIM23 GJA10
CD68 NPIPA8 SFRP5 CNR2 SOX10 CD3E C5orf46 MRC1 KCTD19 CFAP47 CARNS1 PCOLCE BTK CDHR5 TDO2 MED21 TAS2R43 HRH4 KCNQ5 MEPE CSF3 PKHD1 GOLGA8Q LPA LRRC10
CIMAP2 PPARGC1A KCNC2 EFCAB9 FGF7 RXFP3 PTPRC OTUD6A MNX1 GNAI3 IPO5 PTPN7 SCPPPQ1 CEP85L CDCA7 DMP1 IGFL3 ABCC11 VWA3B NR2F1 ITGBL1 NR0B1 TBX1 SLC25A31 LRRC74B
SSTR4 FYB2 ADH1A DGAT2L6 NVL CAPN9 GLP2R UTS2B NOS2 GLRA3 FGB CEACAM6 CDH5 SPATS1 GSC HBE1 MRPL54 PNMA6E SLC30A10 RBL2 ADCY3 ERVV-1 DDC SELP IL20RB
FER C10orf53 CCR6 ARMS2 KLHL15 CLEC1A DMRTC1 OR5B12 PCDHGB4 COMP TCP11X2 CGB7 CRYZ MUC20 TSPAN8 MIGA2 ESM1 TAT KCNK3 SDSL PANO1 SLC32A1 DPEP2 ASB9 CCL15
C1QTNF9 PCDHGA9 C15orf62 LRRC71 DLK1 VIP BHLHA9 TBX20 NOG RNF138 ST6GALNAC2 CREB3L4 IFNE NPHS2 TFAP2A CEACAM20 SGCA SCN7A FBXL8 TXNDC2 BFSP2 LRRC72 EDN3 GPR62 PRR18
CHADL TRIM50 KIT C20orf144 ARL14EPL RFX6 SPMIP1 NKX2-6 EHF WFDC10A SSTR5 POU1F1 ZNF839 INSM2 CRYAA SIM2 MYH13 PPA1 LNX2 IL4 RABGGTB TTR DNASE1L2 LRRTM3 ASPDH
HPR DIO3 RHCG KCNA7 HHEX TMPRSS15

Silenced gene: CRYGD
